Crispr-Assisted Detection Rna-Protein Living GSE137556 2
Homo sapiens, Enrichr library RNAseq Automatic GEO Signatures Human

Study: GSE137556
Set type: genes differentially expressed between conditions of a GEO RNA-seq study

Up-regulated or higher (250):
AATF, ABRAXAS2, ABT1, ACIN1, AK6, AKAP8L, ALKBH8, ALYREF, AMH, ANKRD1, ANP32A, ATAD3B, ATG101, ATP13A1, ATP6V1G2-DDX39B, BCCIP, BRIX1, C1orf52, CABLES1, CBLL1, CBX6, CCAR1, CCDC137, CCDC59, CCDC86,
CCT5, CDC25A, CDKN2AIP, CEBPZ, CHAC2, CHORDC1, COA7, CPSF2, CSTF2T, CUL3, CYCS, DASS-161H22.6, DAXX, DCAF13, DDI2, DDX10, DDX23, DDX39B, DDX46, DDX47, DEF8, DFFA, DHX16, DHX9, DIAPH3,
DMPK, DNAH17, DNAJA1, DNAJB6, DNAJC11, DNAJC7, DNTTIP2, DYRK1A, EBNA1BP2, EIF2B2, EIF2S1, EIF3J, EIF5A, ESF1, ETF1, ETNK1, EXOSC9, FAM53C, FARSB, FNTA, FTSJ3, GEMIN2, GLRX3, GNL2, GPAM,
GPATCH4, GRWD1, GTF3C1, GTF3C5, GTPBP4, HDGF, HERC2P9, HNRNPH2, HNRNPM, HSD17B10, HSP90AA1, HSPA14, HSPA4, HSPH1, JMJD6, KPNA1, KPNA4, KRI1, LARS2, LIN52, LLPH, LSM4, MDC1, MED6, METTL16,
MICOS10, MIX23, MRM2, MRM3, MRPL1, MRPL3, MRPL39, MRPL46, MRPL47, MRPL58, MRPL9, MRPS10, MRPS17, MRPS23, MRPS28, MRPS30, MRPS9, MRTO4, MTCL3, MTG2, MTO1, MTREX, MYH3, NAA15, NAA25,
NCBP1, NDUFAF2, NDUFS6, NEXN, NME1, NMT1, NOC2L, NOL11, NOL12, NOP2, NSRP1, NTMT1, NUDC, NVL, OBI1, OTUD7B, PDCD11, PDRG1, PEA15, PEX14, PFDN2, PHAX, PHF5A, PNPT1, POLR1F,
PPM1D, PPP1R15A, PPP1R7, PPP2R2A, PPP4R3B, PRPF3, PRPF38B, PRPF39, PSMC1, PSMD1, PSMD11, PSMD12, PSMD7, PTBP2, PUF60, PUS1, QRSL1, QTRT2, RANGAP1, RBM15, RBM19, RCAN1, RERE, RFWD3, RLIM,
RNF114, RNF25, RNF40, RP9, RPRD1A, RRP12, RRP15, RRP7A, RRS1, RUVBL1, RUVBL2, SAFB, SAFB2, SART3, SCO1, SETD1B, SF3B1, SFPQ, SLC1A3, SLIRP, SMG5, SNRNP40, SNRNP70, SNRPD1, SNRPG,
SNW1, SPRTN, SRFBP1, SRRT, SRSF1, SRSF7, SSBP1, STIP1, TACO1, TAF2, TARDBP, TCOF1, TIGAR, TIMCC, TIMM21, TIMM22, TIMM8B, TNPO1, TOMM22, TRA2A, TRA2B, TRIAP1, TRMT44, TSR2, TWNK,
TYW3, UBE2L3, UBE2V2, UBFD1, UBR4, UPF2, UPF3B, USP39, UTP14A, UTP18, UTP20, UTP3, VTA1, WAPL, WDR73, XRCC6, ZBTB21, ZBTB40, ZC3H18, ZC3HAV1, ZNF326, ZNF768, ZNHIT6, ZRSR2P1, ZSWIM9

Down-regulated or lower (250):
CDK2AP2, HOOK1, WDFY1, MAP1B, P4HA1, CEBPG, ADGRL2, SLIT2, WIPI1, CCNG1, ULK2, SNX5, NBPF1, SLC33A1, DNAJB9, SERINC5, VEGFA, CANX, DOCK4, GALNT7, SLC35E2B, SDF2L1, TMEM41B, PCDH10, ATF6B,
STC1, H2AX, SLC38A1, YPEL3, MANF, MNMIP1, APH1B, GMPPB, STOX2, SLC38A2, HSPA13, XBP1, NAP1L1, ARFGEF3, HERPUD1, UBXN6, SMARCA1, RBL2, SEL1L, SH3GLB2, GAPDH, TES, AC240274.1, LENG8, CALR,
ZNF33B, HOXA13, LARP1B, PHGDH, USO1, VLDLR, MTDH, VAMP2, IL6ST, PCNX4, EPHA3, PBX3, PAM, DDIT3, SESN2, NRN1, RRM2, SMIM14, AP000769.1, CRELD1, TMEM263, MTMR4, ROBO1, FN1, HGSNAT,
ABCA5, NRP1, TBL1X, NPHP3, SSR1, HDAC6, PYCR1, CUL7, SUCO, CXCR4, PGM3, NUCB2, ATP2A2, FSTL1, ARHGEF9, BMP2, SOX4, SEMA6A, ERO1B, STARD4, TRIB2, CPNE1, BBS2, CTNNAL1, SLC7A1,
DNAJB11, GMCL1, SLC37A4, CCPG1, PKD2, FBXO25, FNDC3A, HSP90B1, AHCYL1, VCAN, GLMP, MIA3, NSUN5P1, R3HDM2, SLC5A3, CARS1, H6PD, ATP11C, SEC61A1, LOXL2, SLC39A14, PPP1R3E, IBTK, STC2, PLOD2,
DZIP1, TVP23C, PPFIA4, PAG1, SSR2, SLC7A11, ABRAXAS1, PLEKHG1, TUB, RPS6KA2, CDCA7L, CREB3L4, DPY19L4, IPO7, TIMELESS, SLC7A5, RHOB, PLCG1, P4HB, LOC102724560, ZBED3, N4BP2, ZDBF2, QARS, CALCOCO1,
CHD1L, MCFD2, FAM114A1, PGK1, ERO1A, LIG1, SLC1A5, TRAM1, WSB1, ALDOA, PIK3R2, SLC1A4, HSPA5, MYO15B, EBF2, GUSB, SGK3, SPCS3, P4HA2, EIF2AK3, FLT1, ITGA8, LOX, SLC25A36, H1-0,
CRELD2, DDIT4, TRAM2, PSAT1, NDRG1, DERL3, UBE2Q2, HOXC4, BHLHE41, TMED7, EDEM1, PDIA6, EIF1, SEC24D, PDIA4, H2AC25, ASNS, SHMT2, HEXD, PLPP5, ZNF248, PDE4DIP, MED12, SYVN1, PTPN13,
C14orf132, PCK2, FKBP2, GMPPA, CHAC1, JAG1, ALDOC, SETX, TTC3, HYOU1, CEP131, CSPG5, FAM107B, ARFGAP3, SLFN11, DNAJC3, ATF4, JDP2, TTC31, PAQR8, PDIA3, TMED10, RP1-152L7.5, SCRN2, OGFRL1,
EPRS1, PDK1, SARS1, PTPRA, PGM1, DSC2, ACTG1, TXNDC11, COL14A1, MPI, TMEM50B, MTHFD2, ATP2B1, BNIP3L, AARS1, MAGED4B, GFPT1, MYC, CREB3L2, DNAJC10, PFKL, SESTD1, CTH, TMEM87B, BTBD2
